Gene list: Profiles Pgam5-Knockout Brown Adipose GSE138782 1
Species: Mus musculus
Database: Enrichr library RNAseq Automatic GEO Signatures Mouse
Study: GSE138782
Set type: genes differentially expressed between conditions of a GEO RNA-seq study

Up-regulated or higher (250):
Dnase2a, Ppp1r1a, Aldh3b2, Bcl9, Fastk, Nol4l, Xlr4a, Hmbs, Ifi30, Antxr2, Endog, Pla2g2e, Tmem63b, Bahcc1, Gm5617, Pgls, Tbc1d10c, Ccdc92b, Traip, Aplnr, Ssbp4, Hmcn2, Lrp10, St3gal5, Bicra,
Kcnab3, Apln, Bcl2l11, Adissp, Pex39, Cpxm1, Fam110d, Fzd6, Krabd3, Nxnl1, Six5, Efna2, NAT6, Mmd2, Tnrc18, Marveld1, Ndufs5, Mlx, Prnp, Pcsk4, Slc41a3, C1qtnf12, Traf4, Mppe1, Esrra,
Lgals3bp, Rgl2, Mxra8, Ralgds, Cd164l2, Lrfn4, Irgm2, Slc12a9, Xlr3b, Chd3, Slc26a10, Cep85, Ccl27a, Csf2rb, Acp5, Ebf3, Myo7a, Gm28042, A830018L16Rik, Scarf2, Sfxn5, Erdr1x, Oplah, Dennd2b, Zfta,
Gm28230, Ighd, H1f0, Camk2d, Paqr9, Ypel2, Zfp185, Dolpp1, Timm22, Zfp219, Rsad1, Ocel1, Lipa, Myl6b, Tmc5, Rhbdd3, Vil1, Rbck1, S1pr5, RP23-220F20.2, Lama3, Cdon, Mtx3, Dyrk1b, Pold1,
Gvin1, Dmpk, Tap1, Ushbp1, Kcnk4, Abhd17a, Cntnap1, Pxmp2, Sharpin, Mgat4b, Plxna4, Tmem120a, Ucp1, Abcb8, Hapln3, Pop7, Tsfm, Ankrd9, Ston2, Nt5c2, Mrps27, Cd248, Nfic, Pwwp2b, Filip1,
Coq7, Igf2, Sgsm2, Gm9922, Hsd3b7, Poln, Fbxl6, Gbp5, Fndc1, Myom3, Cep131, Ccnq, Hrh2, Mideas, Armc6, Pex16, Zfp579, Pafah2, Tet3, Tnk2, Slc9a8, Tst, Paqr7, Itga7, Krt79,
Cd22, Nlrc5, Man2a2, Zfp385a, Gbp3, Gm13378, Klhl36, Uba7, Rasl10a, Faap100, Hyal1, C1qtnf6, Pgap6, Col14a1, Ddr1, Cry2, Per3, Tomm40, Acaa1b, Vps51, Pepd, Slc25a22, Pde7b, Plekhh3, Gask1b,
Jak3, Apc2, Gpr137, Kbtbd11, Gm20683, Parp10, Dipk1b, H2-T24, Raph1, Aebp1, Gk, Nudt19, Clip3, Cacna1h, Apmap, Sod3, Nhsl3, Elovl3, Rgma, Stat1, Tpsb2, Slc25a34, Gipc1, Sgip1, P3h3,
Ccdc88b, Pi16, Dot1l, Plcd1, Myl9, Coasy, Leng8, Tbx5, Hpgds, Wdr62, Fsd2, Igdcc4, Camsap3, Alox12, Rgs7, Bbln, Bscl2, Dele1, Trim12a, Thy1, Fat4, Ptger1, Zfyve21, Abhd8, Map6,
Lsm11, Tab1, Igfbp5, Pwwp3a, Inppl1, Trim5, Loxl1, Agpat2, Rom1, Lgals9, Gm16042, Abhd6, Tnfsf10, Mcrs1, Cpn2, Fndc5, Slc46a1, Foxo6, Pcyt2, Scarf1, Hoxa4, Ighm, Flad1, GM17661, Cd1d1

Down-regulated or lower (250):
3830403N18Rik, Abca5, AC139131.1, Acer2, Acsm3, Ahcyl2, Ahi1, Ahnak, AI597479, Aldoc, Amd1, Anxa11, Ap3s1, Aph1b, Atg12, Atp10d, Atp6v1b2, Atxn3, Azin1, B3gnt3, Baz1a, BC002163, Bdp1, Bicd2, Brix1,
Btc, Cacybp, Calr3, Ccdc117, Ccdc174, Ccdc3, Ccdc80, Ccng2, Ccni, Cct2, Cct4, Cct5, Cct7, Cct8, Cd164, Cdc73, Cdr2, Cdsn, Cep83, Cfap300, Cib4, Cnot7, Coa4, Cpne9, Dbndd2,
Dcun1d3, Dennd2d, Depp1, Dnaja1, Dnajb13, Dnajb4, Dnttip2, Dynll1, Ears2, Efemp1, Eif1a, Eif2s1, Eif3j1, Eif3j2, Eif5a2, Erbb4, Erlin1, Esf1, Eya3, Fdft1, Fermt2, Fetub, Foxp2, Gar1, Ggps1,
Gm14411, Gm15387, Gm15427, Gm18782, GM21967, Gm28036, Gm43595, Gm8116, Gm9531, Gm9762, Gnai1, Gnai3, Gnl3, Gpatch4, Gprasp1, Hdgfl3, Heph, Hilpda, Hipk3, Hmgb1, Hsp90ab1, Hspa12a, Hyi, Ints6, Ivns1abp,
Jdp2, Kbtbd8, Kctd12, Kdsr, Knop1, Kpna3, Lancl3, Las1l, Lin7c, Llph, Lsm14a, Mapt, Max, Pcm1, Mc2r, Mcl1, Mettl2, Mfap1b, Mier1, Mipol1, Morf4l2, Mphosph8, Mr1, Mrpl48-ps, Mrps6,
Mtrnr2l7, Mturn, Naa16, Nap1l1, Necap1, Nfil3, Noazfp, Noc2l, Nop14, Nop56, Nop58, Npm1, Npr1, Nts, Nudt4, Nudt6, Nufip1, Olfml1, Ophn1, Oser1, Pakap, Pank1, Pcna, Pdcd5-ps, Pdgfd,
Pdk4, Pgam5, Phf3, Pid1, Pkp2, Plekha7, Plekhb1, Plekhg6, Polr1f, Polr1h, Pop1, Ppid, Ppp1cb, Ppp1r3c, Ppp2r2d, Ppp4r2, Ppt1, Prelp, Prkag2, Prr32, Prrt4, Ptges3, Ptges3-ps, Ptp4a1, Rab11b-ps2,
Rab11fip4, Rab17, Rab8b, Rabggtb, Rarres2, Rgs2, Rgs9bp, Rnf150, Rnf6, Rnmt, Rock1, Rock2, Rpp38, Rps13-ps1, Rras2, Rrp8, Rsl1d1, Rspry1, Sbds, Sdad1, Serpine2, Sgms1, Shisa9, Slc10a6, Slc20a1,
Slc26a2, Slc39a6, Slc6a8, Slu7, Spag5, Spata31f3, Srfbp1, Srp54a, Srsf7, St13, Stam, Stbd1, Styx, Swt1, Syn2, Tagap1, Tcp1, Tdrd3, Tdrkh, Tent4b, Thsd7a, Thumpd1, Tmem263, Tmem267, Tmem45b,
Tmem65, Tmf1, Tnc, Tra2b, Trim34b, Trmt10a, Tspan4, Tsr1, Ttc1, Ttc16, Tusc3, Txnl4a, Uap1, Ucp2, Umps, Uspl1, Zfp160, Zfp367, Zfp52, Zfp53, Zfp677, Zfp780b, Zfp82, Zfp830, Zrsr2-ps1
